Organism: Homo sapiens
Source: Harmonizome dataset Tahoe Therapeutics Tahoe 100M Perturbation Atlas
Set type: drug perturbation
Association: gene-drug perturbation associations by differential expression of gene following drug perturbation
Measurement: gene expression by RNA-seq

Increased expression (100):
- NDRG1 (N-myc downstream regulated 1)
- HSPA5 (heat shock protein family A (Hsp70) member 5)
- EGFR (epidermal growth factor receptor)
- HELZ (helicase with zinc finger)
- GOLGA4 (golgin A4)
- CDC42BPA (CDC42 binding protein kinase alpha)
- RNF149 (ring finger protein 149)
- SPTBN1 (spectrin beta, non-erythrocytic 1)
- KANSL1 (KAT8 regulatory NSL complex subunit 1)
- LAMB3 (laminin subunit beta 3)
- CTBP2 (C-terminal binding protein 2)
- HNRNPH1 (heterogeneous nuclear ribonucleoprotein H1)
- SEPTIN2 (septin 2)
- SETD5 (SET domain containing 5)
- COG5 (component of oligomeric golgi complex 5)
- TMEM65 (transmembrane protein 65)
- PGM3 (phosphoglucomutase 3)
- PABPC1 (poly(A) binding protein cytoplasmic 1)
- PPP6R3 (protein phosphatase 6 regulatory subunit 3)
- ANO6 (anoctamin 6)
- MT2A (metallothionein 2A)
- DENND4C (DENN domain containing 4C)
- PNISR (PNN interacting serine and arginine rich protein)
- RBPJ (recombination signal binding protein for immunoglobulin kappa J region)
- KDM6A (lysine demethylase 6A)
- SMAD3 (SMAD family member 3)
- CA12 (carbonic anhydrase 12)
- NAMPT (nicotinamide phosphoribosyltransferase)
- TANC2 (tetratricopeptide repeat, ankyrin repeat and coiled-coil containing 2)
- EEF2 (eukaryotic translation elongation factor 2)
- SEC63 (SEC63 protein translocation regulator)
- NCOR1 (nuclear receptor corepressor 1)
- NCOA3 (nuclear receptor coactivator 3)
- PYGB (glycogen phosphorylase B)
- ASAP1 (ArfGAP with SH3 domain, ankyrin repeat and PH domain 1)
- POLR2A (RNA polymerase II subunit A)
- TAS2R14 (taste 2 receptor member 14)
- RERE (arginine-glutamic acid dipeptide repeats)
- ANKRD11 (ankyrin repeat domain 11)
- POTEF (POTE ankyrin domain family member F)
- PCBP2 (poly(rC) binding protein 2)
- RNMT (RNA guanine-7 methyltransferase)
- SRP54 (signal recognition particle 54)
- SMYD3 (SET and MYND domain containing 3)
- HDLBP (high density lipoprotein binding protein)
- NPM1 (nucleophosmin 1)
- NAP1L1 (nucleosome assembly protein 1 like 1)
- P4HA1 (prolyl 4-hydroxylase subunit alpha 1)
- ANKRD17 (ankyrin repeat domain 17)
- SLTM (SAFB like transcription modulator)
- ITSN1 (intersectin 1)
- SRRM2 (serine/arginine repetitive matrix 2)
- APOLD1 (apolipoprotein L domain containing 1)
- IGF2BP2 (insulin like growth factor 2 mRNA binding protein 2)
- AKAP9 (A-kinase anchoring protein 9)
- RBM25 (RNA binding motif protein 25)
- YWHAB (tyrosine 3-monooxygenase/tryptophan 5-monooxygenase activation protein beta)
- BBX (BBX high mobility group box domain containing)
- RPL11 (ribosomal protein L11)
- OGA (O-GlcNAcase)
- CTNNA1 (catenin alpha 1)
- TTC3 (tetratricopeptide repeat domain 3)
- WDFY3 (WD repeat and FYVE domain containing 3)
- HOOK2 (hook microtubule tethering protein 2)
- TMF1 (TATA element modulatory factor 1)
- SPAG9 (sperm associated antigen 9)
- IMMP2L (inner mitochondrial membrane peptidase subunit 2)
- GLS2 (glutaminase 2)
- AP2B1 (adaptor related protein complex 2 subunit beta 1)
- GARS1 (glycyl-tRNA synthetase 1)
- HSP90AB1 (heat shock protein 90 alpha family class B member 1)
- CTNND1 (catenin delta 1)
- LOXL2 (lysyl oxidase like 2)
- PDE10A (phosphodiesterase 10A)
- FNDC3B (fibronectin type III domain containing 3B)
- TRA2A (transformer 2 alpha homolog)
- APBB2 (amyloid beta precursor protein binding family B member 2)
- RPL23 (ribosomal protein L23)
- PRRC2B (proline rich coiled-coil 2B)
- CALR (calreticulin)
- RPS16 (ribosomal protein S16)
- ZFAND3 (zinc finger AN1-type containing 3)
- PTPRJ (protein tyrosine phosphatase receptor type J)
- RPL31 (ribosomal protein L31)
- B2M (beta-2-microglobulin)
- ITGB1 (integrin subunit beta 1)
- RASA2 (RAS p21 protein activator 2)
- RUNX1 (RUNX family transcription factor 1)
- FBF1 (Fas binding factor 1)
- TNFAIP8 (TNF alpha induced protein 8)
- PTBP2 (polypyrimidine tract binding protein 2)
- NALF1 (NALCN channel auxiliary factor 1)
- DLG1 (discs large MAGUK scaffold protein 1)
- KMT2E (lysine methyltransferase 2E (inactive))
- RPS11 (ribosomal protein S11)
- DOCK5 (dedicator of cytokinesis 5)
- EIF4A1 (eukaryotic translation initiation factor 4A1)
- COPB2 (coat protein complex I subunit beta 2)
- P4HB (prolyl 4-hydroxylase subunit beta)
- SLC39A11 (solute carrier family 39 member 11)

Decreased expression (100):
- PDE4D (phosphodiesterase 4D)
- LMO7 (LIM domain 7)
- GAPDH (glyceraldehyde-3-phosphate dehydrogenase)
- CD55 (CD55 molecule (Cromer blood group))
- FN1 (fibronectin 1)
- S100A9 (S100 calcium binding protein A9)
- DSCAM (DS cell adhesion molecule)
- SEMA3C (semaphorin 3C)
- ERO1A (endoplasmic reticulum oxidoreductase 1 alpha)
- PITPNC1 (phosphatidylinositol transfer protein cytoplasmic 1)
- ITGA2 (integrin subunit alpha 2)
- RABGEF1 (RAB guanine nucleotide exchange factor 1)
- AKAP12 (A-kinase anchoring protein 12)
- SEC31A (SEC31 homolog A, COPII component)
- ATOSA (atos homolog A)
- MAML3 (mastermind like transcriptional coactivator 3)
- NKD1 (NKD inhibitor of Wnt signaling pathway 1)
- ASPH (aspartate beta-hydroxylase)
- KYNU (kynureninase)
- ZMYND8 (zinc finger MYND-type containing 8)
- GBE1 (1,4-alpha-glucan branching enzyme 1)
- RICTOR (RPTOR independent companion of MTOR complex 2)
- ABHD17C (abhydrolase domain containing 17C, depalmitoylase)
- HSP90AA1 (heat shock protein 90 alpha family class A member 1)
- JMJD1C (jumonji domain containing 1C)
- EXT1 (exostosin glycosyltransferase 1)
- UGCG (UDP-glucose ceramide glucosyltransferase)
- THBS1 (thrombospondin 1)
- MAML2 (mastermind like transcriptional coactivator 2)
- PLAUR (plasminogen activator, urokinase receptor)
- TM4SF1 (transmembrane 4 L six family member 1)
- ROBO2 (roundabout guidance receptor 2)
- INHBA (inhibin subunit beta A)
- BZW1 (basic leucine zipper and W2 domains 1)
- CEACAM6 (CEA cell adhesion molecule 6)
- TMSB10 (thymosin beta 10)
- NIPBL (NIPBL cohesin loading factor)
- TPT1 (tumor protein, translationally-controlled 1)
- RAI14 (retinoic acid induced 14)
- VCL (vinculin)
- RBM47 (RNA binding motif protein 47)
- SLC38A2 (solute carrier family 38 member 2)
- STC1 (stanniocalcin 1)
- KMT2C (lysine methyltransferase 2C)
- PHLDB2 (pleckstrin homology like domain family B member 2)
- VIM (vimentin)
- MAST4 (microtubule associated serine/threonine kinase family member 4)
- PTPN12 (protein tyrosine phosphatase non-receptor type 12)
- ASH1L (ASH1 like histone lysine methyltransferase)
- SIPA1L1 (signal induced proliferation associated 1 like 1)
- TPM4 (tropomyosin 4)
- EZR (ezrin)
- TRIO (trio Rho guanine nucleotide exchange factor)
- GOLGB1 (golgin B1)
- KATNBL1 (katanin regulatory subunit B1 like 1)
- ELL2 (elongation factor for RNA polymerase II 2)
- KRT17 (keratin 17)
- PSD3 (pleckstrin and Sec7 domain containing 3)
- MGAT5 (alpha-1,6-mannosylglycoprotein 6-beta-N-acetylglucosaminyltransferase)
- BACE2 (beta-secretase 2)
- SIK3 (SIK family kinase 3)
- MYO1E (myosin IE)
- BRIP1 (BRCA1 interacting DNA helicase 1)
- RAB11FIP1 (RAB11 family interacting protein 1)
- CD44 (CD44 molecule (IN blood group))
- CLIP1 (CAP-Gly domain containing linker protein 1)
- ZBTB20 (zinc finger and BTB domain containing 20)
- PGK1 (phosphoglycerate kinase 1)
- F3 (coagulation factor III, tissue factor)
- EFNA5 (ephrin A5)
- BIRC6 (baculoviral IAP repeat containing 6)
- MED13L (mediator complex subunit 13L)
- NPEPPS (aminopeptidase puromycin sensitive)
- SMURF1 (SMAD specific E3 ubiquitin protein ligase 1)
- GNAS (GNAS complex locus)
- LRRFIP1 (LRR binding FLII interacting protein 1)
- MYCBP2 (MYC binding protein 2)
- SAMD4A (sterile alpha motif domain containing 4A)
- SOS1 (SOS Ras/Rac guanine nucleotide exchange factor 1)
- ADNP (activity dependent neuroprotector homeobox)
- NT5C2 (5'-nucleotidase, cytosolic II)
- ENO1 (enolase 1)
- ATP1B1 (ATPase Na+/K+ transporting subunit beta 1)
- ANKRD12 (ankyrin repeat domain 12)
- TXNIP (thioredoxin interacting protein)
- CSNK1A1 (casein kinase 1 alpha 1)
- HNRNPU (heterogeneous nuclear ribonucleoprotein U)
- SLC38A1 (solute carrier family 38 member 1)
- TJP1 (tight junction protein 1)
- RAB10 (RAB10, member RAS oncogene family)
- GLIS3 (GLIS family zinc finger 3)
- RPS8 (ribosomal protein S8)
- PARP14 (poly(ADP-ribose) polymerase family member 14)
- FTH1 (ferritin heavy chain 1)
- ARHGAP5 (Rho GTPase activating protein 5)
- MAP3K2 (mitogen-activated protein kinase kinase kinase 2)
- S100A10 (S100 calcium binding protein A10)
- ERRFI1 (ERBB receptor feedback inhibitor 1)
- RBM39 (RNA binding motif protein 39)
- ANXA2 (annexin A2)

Gene list: Doxorubicin (hydrochloride)_NCI-H2122
Doxorubicin (hydrochloride) perturbation in NCI-H2122 cell line (Tahoe Therapeutics)
